Gene set: Mitomycin C-1.7 mg/kg in Saline-Rat-Spleen-3d
Species: Rattus norvegicus
Database: Enrichr library DrugMatrix
Set type: genes differentially expressed in rat or human cells and tissues after a compound
Resource: https://ntp.niehs.nih.gov/drugmatrix/

Up-regulated or higher (313):
Ccdc47, Dbndd2, Snw1, Adora3, Slc35b3, Il2rg, Pilrb2l2, Cd40, Anapc2, Vcam1, Glb1, Tcf7, Pld2, C1qc, Spcs3, Arhgap27, Cebpd, C1qb, Ttyh3, Hmga2, Tmem141, Cd53, Septin5, Wipf1, Lcp1,
Eif5, Etnk1, Tgm2, Sdf2l1, Tbc1d2b, Pxmp4, Ncoa1, Fth1, Gstp1, Cox14, Angel2, Vps51, Tns1, Trrap, Map2k5, Septin4, S100a9, Pcmtd2, LOC100910973, Cops4, Smad5, Ndufs7, Dapk1, Capn15, Hrk,
Adamtsl4, Aif1, Lrba, Gpsm3, Per1, Lyar, Rrp7a, Araf, RT1-Da, Mcm3ap, Adamtsl2, Ggh, Slpi, Gpnmb, Hmox1, Ptprc, Cd63, Scn4a, Polr2c, Resf1, Cp, Serp1, Lrp1, Rapgef5, Ddi2,
Faap24, Msrb1, Cotl1, Ythdf3, Nap1l4, Yipf5, Copb2, Cdk19, Cd5, Cblb, Sars1, Zfp414, Tnf, Spon2, Mat2b, Rtcb, Papss1, Septin2, Clic5, Inpp5b, Tnip1, Lck, Myh9, Pik3cd, Laptm5,
Cnp, Ccl6, Numa1, Tmem176a, Bri3, Nlgn2, Fkbp5, Polr2i, LOC120101643, Acp5, Pnpla2, Ctla2a, Rarres2, Usp2, Plcg1, Sae1, Spic, Gsta2, Plac8, Mrps5, Pgap6, Psmd11, Pecr, Gga3, Popdc2,
Ints13, Gsta3, Tgfbr1, Cops9, Tacr1, Tln1, Serpini2, Isyna1, Ppp1ca, Ltbp4, Ptprj, Sft2d1, Ldha, Aldh3a2, Ptpn7, Mbd3, Impact, C17h6orf62-ps1, Mag, Tuba1b, Uso1, Gstt3, Tbce, Cxcl10, Kmt5c,
Shmt2, Phlda3, Mtmr10, Lage3, Pkd2, Ramp2, Coa4, Katnbl1, Rai14, Sema6b, Snx5, Ripk1, Glod5, Inhbe, Hspa8, Col4a1, Pip5k1c, Slc40a1, Zfp36l2, Vmp1, Rpl6, Adprs, Abca8a, Psmb10, Pabir1,
Dock8, Cox5a, Git2, Ghdc, Pdlim1, Septin1, Polr1h, Pgghg, Ptpro, Kansl2, Ly86, Fmnl1, Sumo3, Ubr4, Pttg1ip, Txnip, Ibsp, Psma2, Cxcl9, Htra1, Prpf3, Sert1, Psmd3, Rps19, Taldo1,
Cdv3l1, Selenop, Farsb, ARD1, Mapk14, Tarbp2, Lgals3bp, Usp3, Banf1, Med1, Sptbn1, Eif3g, Serping1, Hsbp1, Anapc5, Zfp868, Ehd2, Rassf5, Pgam1, Prpf39, Hrg, Fgl2, Tsc22d1, Dennd4b, Mgat3,
Kmt2b, Psmb9, Rheb, Ptpn18, Cxcl11, Adgre5, Pnrc2, Glul, Npy, Gnb1, Shisa5, Shank3, LOC685020, LOC366772, Chst10, Gldc, Ccni, Bin1, Chd3, Nptxr, Fbh1, Asic3, Clu, Thoc5, Kti12,
Arfgef1, Nedd4, Ostf1, Apoa1, Fcna, F5, Desi2, Dus1l, Npc2, Vipr1, Ctss, Fermt3, Ppp1r18, Mrpl32, Vps29, Ncln, Psme1, Asxl1, Adora1, Ranbp9, Baat, Prr14l, Flna, Tpm2, Prdx1,
Rtl8a, Tmem134, Ddx27, Usp18, Ets1, Snn, Pnp, Mbtps1, Lamtor1, Slco2b1, Lrg1, Puf60, Clic2, Rraga, Ppp4r3a, Plaat3, Lat, Ptcd3, Serpinb9, Kcna2, Pola2, Usp38, Dpp7, Itgb2, Pcsk7,
Foxn3, Alpk3, Rnf114, Nup88, Dusp2, Pklr, Mmp2, Atp5pb, Tmed10, Fcgr3a, Acly, Irf7, Klf4

Down-regulated or lower (287):
Abcb10, Abcb6, Abhd8, Abtb1, Acta2, Adsl, Akap17a, Alad, Alas2, Alox15, Amfr, Ankrd13c, Anp32e, Ap1s2, Ap2m1, Arf4, Arf5, Arhgap11a, Arhgap45, Arl5c, Arl6ip5, Asns, Atosb, Atp2b1, Atp5f1a,
Atp5f1d, Atp5mc2, Atp5mc3, Atp6v0b, B3GNT1, Babam2, Bcas2, Bnip2, Bnip3l, Bpgm, Bud31, C1h9orf40, C1qa, Ca2, Calm3, Carhsp1, Ccna2, Cd37, Cd74, Cdc42, Cdc50a, Cdca4, Cdipt, Cdk1, Cdkn2c,
Cdr2, Cenpt, Cfl1, Cib1, Clk3, Clta, Cnppd1, Cr1l, Creg1, Csrp1, Cul3, Cxcl12, Cxhxorf38, Cxxc5, Ddx6, Dennd5a, Dhrs11, Diaph1, Dnaja2, Dnajc9, Dohh, Dusp7, Eef1b2, Eef1g, Eef2,
Eif4a1, Eif4e, Eln, Emb, Etf1, Exosc5, Fam111a, Fam117a, Fam89b, Fbln5, Fbxo7, Fcmr, Fcnb, Fech, Fen1, Fn3k, Fyttd1, Gabarap, Gadd45a, Gars1, Gata1, Gclm, Gda, Gdi2, Gpcpd1,
Gypc, H2az2, Haus4, Hdac1, Hemgn, Hk1, Hmbs, Hmgb1, Hmgb2, Hmgn1, Hprt1, Hspa5, Hspe1, Ifrd2, Il16, Incenp, Ip6k1, Isca1, Itpa, Kcnj8, Kel, Kgd4, Khk, Kmt5a, Ldhal1,
LOC685548, Lyl1, Lyz2, Macroh2a1, Maf1, Marcks, Mcm5, Memo1, Mfge8, Mfn2, Mier1, Minpp1, Mki67, Mknk1, Mkrn1, Mmp14, Mpp1, Mpst, Mrpl9, Mrps35, Mta2, Mybl2, Nap1l1, Ncapd2, Ndufa5,
Ndufb10, Ndufv2, Nedd4l, Nfe2, Nme2, Nop53, Nup210, Nxt1, Pacc1, Papola, Pck2, Pdcd2, Pdia3, Pgk1, Phb2, Phospho1, Pip4k2a, Ppp1r9b, Ppp3ca, Prc1, Prdx2, Prg2, Prph, Psma4, Psma5,
Psmb3, Psmb4, Psmc1, Psmc2, Psme4, Ptpa, Ptpn6, Pts, Qki, Rab29, Racgap1, Rack1, Raly, Ran, Rbbp6, Rbm10, Rbm25l1, Rbm39, Rec114, RGD1561181, RGD1563521, RGD1564906, Rhog, Rilpl2, Rmi1,
Rnaset2, Rnf10, Rnf130, Rpia, Rpl10, Rpl10a, Rpl12, Rpl29, Rpl32, Rpp14, Rps10, Rps11, Rps15, Rps17, Rps5, Rps6, Rps7-ps20, Rps8, Rpsa, Rrm1, Rsad2, RT1-DMb, S100a4, Sdf4, Sec11a,
Selenof, Selenow, Serbp1, Sf3b2, Sfpq, Sh3bgrl3, Slc30a9, Smap2, Snrnp27, Snrpb, Sod1, Son, Sparc, Spop, Srrm2, Ss18, Ssr2, Stap1, Stk10, Stmn1, Sub1, Swi5, Sypl1, Tagln, Tagln2,
Tardbp, Tcp11l2, Tfrc, Tmcc2, Tmed9, Tmem14c, Tmem256, Tmod1, Top1, Tpcn1, Trappc2, Trim27, Trir, Tsc22d4, Tubb4b, Tubb5, Uba2, Ube2b, Ube2j2, Ucp2, Uqcrh, Urod, Usp32, Usp7, Vdac2,
Vdac3, Vim, Wbp2, Wtap, Xpo7, Ybx1, Ybx3, Ypel4, Zc3h15-ps3, Zfand6, Zfp36l1, Zfp451
